Organism: Homo sapiens
Source: Enrichr library L1000 Kinase and GPCR Perturbations
Set type: genes differentially expressed after knockdown, knockout, mutation or overexpression of the named gene
Resource: https://clue.io/

Up-regulated or higher (300):
JAK3, DRICH1, EPB41L5, CHRND, ZNF174, FAM120C, PDLIM7, SARDH, OMP, CNTN2, ZNF132, C8orf44, ANKRD26, MED4, ZNF44, ELP6, LOC92249, NLGN3, CHAT, CDC37, HSD17B3, KIF25, RBM5, VN1R1, YWHAH-AS1,
ATG4A, NDST3, GBX2, SENP2, GFRA2, NPR2, ZFTA, EXTL1, BRD7P3, CRHR1, SCN8A, WNT1, IL17RC, MASP2, ZFP2, GAPDH, B9D1, CDKL5, SYT12, LOC100130354, HEXA-AS1, HS6ST1, PIAS4, NPAS3, DCTN1,
BFSP1, VIPAS39, PEX16, ZNF318, TMEM115, TRMT9B, ADRA1A, RPS5, UBOX5, AANAT, FAM149B1, UBXN1, BBS9, ZNF510, CYTH1, RPS3A, SOAT2, PCBP3, FLJ11292, SPR, SPTBN5, EFNB3, DNAH2, PIP5K1C, HAPLN2,
CDON, C3orf18, ST8SIA3, RPS2P45, MYT1L, PAFAH2, CCAR2, BRSK2, PSG2, ZSCAN5A, PAGE4, SRRT, LOC389906, C22orf46P, TRIM46, GABRQ, SLC6A7, IL9R, GNAT1, BTRC, PRAMEF12, CTDSP1, LINC01711, PAX3, NOS3,
DNAJC28, TAF6L, TBX10, C22orf31, ZNF135, INHBC, SRPK2, CROCCP3, DLX4, ZFTRAF1, SCNN1D, ASIP, RPS28, KCNK13, TUBA1B, HEMK1, ADRB3, VPS16, KEAP1, ZNF556, PRKN, GEMIN7, DENND5B, MCPH1, MOK,
INVS, CEP290, RFPL3, DRG2, ZNF343, YY2, NR2F6, PSMB1, HSD17B10, RBMXL2, APBA3, RNF17, KLHL27, BABAM1, SMIM2, CEP164, AZGP1P1, XYLB, AP4M1, ZNF492, IL17B, ACTN3, TFDP3, TMEM94, NPHP4,
ESS2, UBE4A, ATG4B, BRMS1, KCNA4, WFDC8, SMAD6, OPRK1, SLC6A5, MAPK11, RRAGB, EXOC7, ZNF189, ZNF211, BRAF, FNDC11, DCLK2, POFUT1, DRD2, RALGAPB, PMFBP1, PDE11A, PRKCG, CCDC87, ZFR2,
AFDN-DT, ATXN7L1, RFPL2, ARHGEF12, F2RL3, LINC00574, INTS1, SPOCK3, ZFYVE26, NCBP2, HIF1AN, DCAF4, CTC1, CHRD, POLRMT, VIPR2, NLRX1, USP22, FRAS1, RXFP3, LOC100506571, CRYBA1, NEU2, LOC100287590, EML3,
KCNC4, C2orf42, NEU3, NBR2, BRD9, ETAA1, CDADC1, CACNA1E, RFXANK, TGM4, GALR2, LIM2, NIPBL, TXLNA, PHKA2, PCDHA3, INSRR, KIF25-AS1, TRMO, DCAF13, NUBPL, TRIP11, LY6G6E, SZT2, CNDP2,
CASD1, ELSPBP1, SLC9A5, TPT1, FAM106A, DBF4B, TNR, ZNF224, KCNG1, SOCS3, OR7A17, ADAMTS9, NCKIPSD, SLC35H1, CACNA1G, SIRT3, ASTN2, DUSP21, LOC100130331, FGF18, CBFA2T2, SLC25A21, TBC1D22A, FN3K, MAGI2,
HAP1, SYNJ2, PPARA, HDAC6, CNGB1, TAS2R7, KDM4B, HNRNPH2, GALR1, GPR137, ZKSCAN5, WASHC5, SAFB2, DNAJC16, OR1F2P, TDRKH, HEYL, ZNF471, MAU2, SAFB, CHRNG, ADRA1D, ESRRB, SUGP1, SIK3,
USP19, TUBGCP2, HOXD9, WNT6, EPM2A, EZH1, MVB12B, PAX4, KRT19P2, NOSIP, KCND1, SP2, TMC7, KRT84, SMAD9, CXXC1, JHY, GPR4, TGFB3, DCC, SLC66A3, THPO, MAPK8IP2, KHSRP, NHLH2

Down-regulated or lower (300):
RIPK2, BUB1, PPEF2, CACYBP, ADAM18, RPL10, DMC1, ALDH3B1, CCKAR, MORC1, LINS1, SLC17A4, H3C11, RNGTT, LCOR, PACC1, CERNA1, TUBGCP5, TLR8, LILRA6, ENOPH1, BTC, PCSK6, NPHP1, SH3BP2,
CNPY4, MYO7B, SAA3P, RAVER2, LAMB4, TUBB7P, LDHAL6B, GRAP, USH2A, C9ORF38, GRIP2, C2CD2L, MTOR, RPL7, SIGLEC7, OR3A2, GABRR2, ADCY10, RPS2, ERAP1, OR10C1, KIF24, SNX29P2, RNF122, EIF1,
PRDM9, PGGT1B, PLAA, RAPSN, CYP2U1, CMA1, PKD1L1-AS1, RPL5, ANKRD36BP2, IFNA10, SLC25A5, KIAA1654, IFNA16, ASB4, GLYR1, LOC100505960, PIK3R4, KRTAP2-4, TACR1, RPL18, CYP2A13, GALNT8, CNGB3, RPL12, IQSEC2,
LILRA1, BPESC1, LILRA5, GCNT4, ITSN2, GPR63, CDC14A, ITGB1, KRTAP1-3, SRP72, H4C13, RAB1A, EXOC6B, ZNF440, IL2, H2BC13, CLCA3P, SCN7A, IFNA1, RPS6KA6, PKD2L2, FOXC2, IL12A, NPY4R, SDAD1,
MUC5AC, DIAPH2-AS1, PGK2, MROH9, CYLC1, E2F8, EIF3F, IRF4, CDV3, CNTNAP3B, ADAM5, IFNA4, RAN, CHRNB3, TEX12, HCG4B, GP5, ZNF749, IFNA5, TRPA1, LINC00652, HRH3, MADCAM1, USP49, VIP,
AMFR, TSN, BAIAP2, SP4, MSH6, TRMT44, PRDM16, MTMR8, CYLD, KIAA0509, OPRM1, F12, SPO11, FAM135A, NSUN7, WAS, LINC00474, ZMYM6, DDX28, EFR3B, NCR1, RBMY2FP, DENND4B, FMO6P, IL17A,
SVEP1, NOS1, EIF2S2, SYNCRIP, AMN, PLA2G3, BAZ1B, TAS2R13, HNRNPA3P1, NPAP1, ADAMTS20, TECTA, KIAA0319, AP4E1, LOC100127886, WSCD2, RPS20, ATXN2L, PGRMC1, KRT83, LINC00588, POU2F3, PAPOLB, MTHFS, KHDRBS2,
CDR2, MYL10, HOXA4, FAM13C, C11orf16, IFNA21, TEX13A, RPS16, CABP1, MARS1, FLJ20712, RGS6, PPIA, ZNF234, GRM1, IL21, OR1D2, CDX1, LOC100131298, SLC19A4P, EFNA5, NEUROD4, LLPH, WRNIP1, FFAR3,
ADGRD2, RNF39, PHLPP2, GP6, DYM, SNIP1, MCF2L2, KRT33A, KHK, TRPM1, FOXL1, HYDIN, TAPT1, OR7C1, NR2E1, SLC5A12, EPHA1, FUT3, TRGV5, VENTXP1, PRKAA2, GUCA1B, TNP2, IL10, TTC22,
ZNF355P, OR2W1, CCL7, ENDOU, TPI1, SLC6A2, VAC14, LOC729164, NPY2R, LRAT, ID2B, FRMPD4, NUP54, DLGAP2, DGKE, TRADD, KRTAP9-9, MTMR7, SLC28A2, TRPC3, OR7E24, RPS6, HIF3A, TRPC5, IFNA8,
NIN, HS3ST3B1, PLA2G2E, CCDC144A, IL3, PRO2964, SRCAP, IKZF1, PPIAL4A, MGC13053, TCP10L3, YIF1B, CCL11, CRYBG2, WNT8B, PTTG2, PRMT2IP, GAD2, SPATA31F2P, HOXA2, RPL8, CASS4, LOC100507164, OR2J2, WDR62,
SNRPA1, TIMM9, FAM153A, EXOSC1, ZNF674, COL19A1, SGCD, C13ORF41, BLZF1, FBXO4, EEF1B2, PCDHGB5, LY9, RAD21L1, CLSPN, PDE6C, PYGO1, AKIRIN2-AS1, NOL6, ANKRD34C, CACNG5, ACTG1, GJA8, CDY1, GNAI3

Set: PPARD knockdown 96h PC3
